Set: HYPOCHLOROUS ACID 24341 mouse GSE15457 sample 3381
Species: Mus musculus
Database: Enrichr library Drug Perturbations from GEO
Study: GSE15457
Set type: genes differentially expressed after treatment with a drug or compound
Resource: http://www.ncbi.nlm.nih.gov/geo/

Up-regulated or higher (350):
Clec5a, Slc7a11, Ptgs2, Gbp6, Srgn, Sat1, Mlkl, Ccl4, Dusp6, 3830612M24, Cd40, Gbp3, Tnf, Ampd3, Il1a, Ifi204, Rgs1, Usp18, Mir155, Pim1, Klra2, Fcgr2b, Ctnnal1, Gadd45a, Tafa2,
Helz2, Atosb, Aqp9, H2-M3, Phlda1, Parp12, Etv1, Odc1, Vmp1, Calcrl, Serpinb6b, Mx2, Fosl1, Fcrl1, Tfrc, Cmpk2, Tmx4, S100a8, Evi2a, E430024C06RIK, C78513, Ccr1, Zc3h12a, Slfn3, Acod1,
Hcar2, Enpp4, Tnnt2, Stap1, Phf11d, Trim30d, Procr, LOC640746, Slfn5, Hacd1, Gbp2, Chac1, Ppa1, Cndp2, Clec4d, Osgin2, Sec24d, GM3601, AI607873, Ifi209, Osm, Lcn2, Slc6a4, Hbegf, Msr1,
Fyb1, Itgam, Slfn2, Nrp2, Por, Ifit1bl1, Trim30a, Rnf213, Gmppb, Ifit1, Evi2b, Nos2, Polr2k, Treml6, Pou2f2, Ddx60, 4930503L19Rik, Pilrb1, Tasl, Prmt2, Ube2l6, Ehd1, Arg2, Csf2, Ptger2,
Gk, Ebi3, Afp, Rsbn1, Ptpn12, Abca13, Ccl3, Clec4n, Socs3, Gvin1, Il36a, Hmox1, Rsad2, Cd200r4, Il6, Cat, Slc40a1, Ifit3, Trim21, Cd36, Nucb2, Plau, Dhrs3, Tnfrsf1b, Oasl2,
Cebpd, Ifi44l, Magohb, Rgs16, Rhoc, Rel, Slc15a3, Isg20, Ifi44, Tuba1a, Lgals9, Mmp9, Il1b, Ccrl2, Slfn4, Fabp5, Rapgef2, Igtp, 1200016E24RIK, Igf2bp2, Cd274, Slc17a6, LOC100505088, Dusp5, Myo1d,
Stk10, Tmem171, Ctla2b, Adora2b, Clec4e, Gdpd1, Plek, Il1rn, Ercc1, Sgk1, Rilpl2, Serpinb9, Zup1, Flrt2, Rmdn2, Slc23a2, Kctd12, Cd52, Tor1aip1, Glrx, Ccl7, Pdgfb, 3930401B19Rik, Ifrd1, Slpi,
Rnf19b, Zfp36, Lif, Ccl2, Zfp811, Acot10, Tnfaip2, Wfdc17, Plagl2, Bcl6b, G6pdx, Tor3a, Vegfc, Layn, Lyn, Acsbg1, Ifit2, Arap1, Slfn10, Pnp, Abtb2, Msn, Nfkbiz, Stat1, Prxl2a,
Rybp, Akr1b8, Urah, Adgrl2, Cd93, Znfx1, LOC100503923, Iffo2, Gm13430, Gbp7, LOC100504952, Cd86, Oas1a, Serpinb2, Ikbke, Ptgir, Gpr18, Slfn8, Serpine1, Cd59a, Rab15, Pla2g5, Parp14, Myo10, Slamf9,
Prkg2, Tasp1, Srxn1, 1200015M12Rik, Slc31a2, Trim12c, Ank, Gm20559, Zbp1, Ppic, Fas, Marcksl1, Cxcl3, Hk3, Rab21, Cadps, Hif1a, Furin, Gm7609, Prss16, Tmem98, Mx1, Calcb, Nfkbid, Ifih1,
Gbp2b, Csprs, Ptpre, Gfi1, Cxcl10, Ifnb1, Plk2, Stfa3, Ifi202b, Qpct, Pilra, Anpep, Ccl9, Rnf183, Nmi, 6720422M22Rik, Sema4c, Smim3, Ptpn22, Pls3, Lix1, Fggy, Samd9l, Eea1, LOC100041885,
Plk3, Oasl1, Stat2, Hmga2, Creld2, Irgm2, S100a11, Pnp2, Acsl4, Ifi35, Daxx, Tlr3, Npl, Cpd, Nceh1, Sass6, Tet2, Isg15, LOC545086, Irgm1, Dtx3l, Ap1s3, Herpud1, Parp9, Man1a,
Ccl5, Eif2b3, Slc28a2, Lpxn, Pde8a, Dusp2, Upp1, Nabp1, Cd200r1, Actn1, Fabp4, Sqstm1, Herc6, Cxcr3, Pdpn, Bcar3, Slc11a1, Plaur, Spink5, Cldn12, Ifi47, Mir22hg, Cxcl2, Hdac1, Lrrc8d,
Hao1, Spryd7, A130040M12Rik, Parp10, Ca13, Mcoln2, Myc, Dcstamp, G530011O06Rik, Cd69, A630072M18Rik, Blcap, Ier3, Exoc3l4, Gm9706, Casp4, Degs1, Csf3, Lgals8, Gclm, Pla1a, Tnip1, Cth, Lilrb4a, Hsp90b1

Down-regulated or lower (250):
Lsp1, Lrp1, Frmd4b, Dusp22, Id3, Adgre1, Itga4, Egln1, Tmem51, Map3k1, Eno2, D19Ertd409e, Zfp946, Tmem170b, Col4a5, Ppfia4, Slc25a23, H1f0, Ckb, Ephx1, Rbl2, Pak1, Rasa3, Egr2, Gm4354,
Sesn1, Smpdl3a, Kmt5c, Cfh, Fam174a, Ddb2, Grcc10, Tifa, Hs6st1, Zfp692, Ahnak, Plk1, Cx3cr1, Rnf26, Zmat3, Dbp, Mnd1, Tmem176b, D030029J20Rik, Adm, H3c4, Neurl2, Knstrn, Naga, Snhg12,
Fzr1, Cd24a, D1Ertd448e, H2ax, Kank2, Prc1, Pwwp3a, 6430706D22Rik, Mafb, Bnip3l, Tfap4, Tspan13, Hes6, Daglb, Rsrc1, Pycr1, C130050O18Rik, Haus4, Adss1, Espl1, Dhx34, Cdkn3, Shcbp1l, Paox, Depdc1b,
H2az2, Gm10336, C78339, Cdc20, Ifi27l2a, Pmaip1, Angptl6, Kif22, Klf2, Itgb5, Hmx2, Racgap1, Serpinb8, Miip, Inafm1, Ankrd37, Eeig2, Lix1l, Vegfb, Pdcd4, L3hypdh, Hdac5, Eno3, Gpr183, Ccna2,
Snhg8, Ckap2, Gm2a, Igf1, Pmm1, Arrb1, Dcxr, Hyal1, Rbm38, LOC100503146, Stx16, Rasgrp3, Kif18b, Cenpa, Sord, Ccnb2, Kif20a, Pimreg, Pdxp, Arsb, Gamt, Cast, Cerk, Klhl17, Mef2c,
Irf2bp2, Mir99ahg, Macrod1, Reep6, Bhlhe40, Rdm1, Hmg20b, Ndrg1, Ube2c, Btbd2, Lyl1, Sack1d, Stk24, Wbp1, Foxm1, Ptgs1, Ift140, BB182297, Ascc1, Echdc3, Pltp, Ifi30, Tifab, Vars1, Depdc1a,
Arhgef39, Bmyc, Lgmn, Rin2, F630007L15Rik, Lrrc75a, H2ac23, Klhl6, Cdk19, Gm19710, Camk1, Neurl1b, Pld4, Eif1b, Cenpl, Myo1f, Vsir, Nid2, Avpi1, Lrrc20, Dglucy, Ccng2, Ndufv3, Klf4, Supt3,
Crip1, Hacd4, Usp2, Eid1, Arrdc2, Fzd7, Lpin1, Reep4, Ppm1j, Fam117a, Amhr2, Parp16, Klf10, Hsd17b10, Arrdc3, Psrc1, Fgd2, Hmmr, Gpr15lg, Pabir2, Naglu, Ly6c1, Rnase4, Erp29, Sgo2a,
Nlrp10, St8sia4, Zfp362, Cldn11, Cox7a1, Mki67, Ube2d3, Acaa2, 1700025G04Rik, Nr4a1, Cdca8, Rras, Selenbp1, Rgs11, Hebp1, Dram1, Cd74, Igfbp4, Sema4g, Clybl, Amz1, Hnrnpa3, LOC100504348, Haspin, Gpsm2,
Zfand1, Snx24, Ada, Ccnf, Slc43a2, Fam107b, Cytip, Pgp, Tmem218, Cks2, G2e3, 2310076G05Rik, Smagp, 2310022B05Rik, Cebpa, Cd109, Nt5dc2, Clec7a, Pfkm, Ccdc85b, Tle5, Ech1, Hmgb3, Aldoc, Zfpm1
